GSE169155 3 V 7 ACETAMINOPHEN MOUSE
Mus musculus, Enrichr library RummaGEO DrugPerturbations 2025

Study: GSE169155
Set type: genes differentially expressed after treatment with a drug or compound
Resource: https://rummageo.com/

Up-regulated or higher (216):
Pdhb, Cyp7b1, Chrna4, Tmx4, Arfgap1, Hspa4, Letm1, Akirin1, Mark3, Abcb10, Alas2, Mlxipl, Tubd1, Ncbp1, Hira, Pnpla7, Trhde, Glul, Pdhx, Sec13, Ltb4r2, Slc35b1, Ero1b, Abhd5, Spag16,
Usp14, Ppid, Rtn4ip1, Cyb5b, Sucnr1, Hnrnpab, Pja1, Tuba1c, Nars2, Fitm1, Ltv1, Foxk2, Ttc7b, Armc1, Abcf2, Srsf3, Gpd2, Slc49a4, Unc50, Mrpl22, Kpna2, Ykt6, Zbtb22, Smim41, Ca3,
Tm7sf2, Pygl, Eef1e1, Gask1a, Acacb, Gorasp2, Afg1l, Ctps1, Bysl, Acmsd, Itpa, Nalf2, Rbm12, Uck1, Rnmt, fh, Aen, Tada1, Lad1, Arl6ip1, Serpina12, Adgrf1, Metap1, Qrsl1, Nudt7,
Rbbp4, Hars2, Hdhd3, Mtrex, Srd5a1, Wdr75, Dhx29, Usp39, Abcb11, Dnaaf10, Nsd3, Tacc1, Tubb4b, Aatk, Tsen15, Zfand4, Ssr1, Cep43, Crnkl1, Cth, Bpgm, Lap3, Mcm10, Olig1, Timcc,
L3mbtl2, Ptpru, Cnot8, Fam98a, Ddc, Cyp27a1, Mettl3, Kat14, Myo6, Hyou1, Wipi1, Ncald, Tdg, Gabrb3, Smim14, Sema4f, Trip4, CES3, Dio1, Pdcd4, Prelid3b, Nvl, Clstn3, Foxred1, Timm9,
Slc22a7, Nop9, Afg2a, Phlda2, Tsc22d1, Mzb1, Lifr, Serpina9, Atg13, Nubp2, Pdilt, Hao1, Tymp, Cct6a, Meox1, Psma1, Tmem243, Elovl3, Pprc1, Smu1, Cyp2u1, Tiam2, Fbxo22, Pigw, Trub1,
Gps1, Cox18, Lactb2, Rwdd4a, Polb, Snx11, Slc1a2, Sec22b, Psmd14, Ttc39c, Crem, Pdzd11, Rangap1, Aasdhppt, Eif2s1, Dhx30, Fam47e, Polr3k, Hip1r, Rprd1a, Higd1a, Depdc7, Cycs, Ssbp1, Ramac,
Mb21d2, Trmt10c, Nfatc2ip, Hspa14, Mybbp1a, Ythdf1, Mrps31, Acsl6, Srrt, Slc30a9, Slc25a17, Ublcp1, Pi4k2a, Dnajb11, Fmn2, Trub2, Pspc1, H3c13, Becn1, Irx1, Dnajc11, Ces4a, Bpnt1, Mcts2, Nsmf,
Gna14, Kynu, Cs, Egfr, Scp2, Colgalt2, Stip1, Aacs, Afg2b, Nprl3, Plekha3, Cbs, Spryd7, C6, Pelo, Tmem69

Down-regulated or lower (193):
Pcp4l1, Abcc4, Cd63, Chmp4c, Rnf152, Cers6, Tmem176a, Slc22a5, Pf4, Rtn4, Pck2, Mctp1, Lrrc51, Hdgfl1, Dpys, Hacl1, Efcab3, Btg1, Inhbb, Rorc, Rbm3, Cd1d1, Brme1, Lipa, Gng7,
Ptbp3, Dennd5b, Apcs, Itih4, Tsks, Vldlr, Cabcoco1, Klhl31, Rhobtb1, Pbx1, Gal3st1, Kcnj10, Galns, Plekha4, Tnfsf12, Fam178b, Slc39a5, Wnt5b, Naglu, Chrm1, Fgf21, Ebi3, Ctps2, Rdh5, Cux2,
Gata6, Ildr2, Apoa4, Fut1, Gba1, Neurl1a, Clmp, Fmo3, Slc2a8, Dynll1, ZNF3, Abi2, Flot1, Rab3d, Bsg, Khsrp, Cdo1, Afp, Id1, Slc16a7, Srgap2, Col4a6, Mfge8, Gnai2, Araf,
Itgb5, Pvrig, Ucp2, Pctp, Eid1, Pld3, Osbpl7, Cks2, Rad51b, Prlr, Snx12, Fermt1, Osbpl3, Isyna1, Bnipl, Gemin8, Tmprss2, Cmip, Tm4sf1, C1qb, Cp, Arhgap31, Tmem156, Cdkn2c, ADH1C,
B4galnt2, Abcc3, Asap3, Mmp14, Btbd18, Cyp39a1, Grn, Fmo2, Agt, Lcat, Ppp1r3c, Cln6, Prkn, Fsip1, Qpct, Atoh8, Glb1, Lpp, Slc18a1, Tmem26, Hexa, Psap, Ctsc, Brca2, Pcdh11x,
Angptl3, Morc4, Lyve1, Itih3, Atp6v0d2, Mtnr1b, Fndc7, Slc27a1, Mapk3, Gfra2, Acad10, Stmn1, Tmem176b, Slc48a1, Cbr1, Ctsd, Cenpm, Tango2, Cry1, Impa2, Vps37b, Lgi3, Cul7, Anapc5, Zfp385a,
Flot2, Rhoc, Trim24, Six3, Tenm4, Ttpa, Amph, Alb, Man2b2, Nutf2, Niban2, Mov10, Gpx3, Espl1, Ly6d, Hycc1, Fkbp5, Kcna2, Limd2, Gpat3, Coq8b, Ctsa, Crat, Psat1, Asrgl1,
Slc16a5, Cfap410, Kiz, Accs, Baiap2, Nqo1, Abcd2, Steap2, Treh, Tbc1d22a, Tapbp, Slpi, Elane, Fmo1, Hrg, Caln1, Slc24a4, Armc12
